# hemicholinium-6739

Organism: Homo sapiens
Source: Harmonizome dataset CMAP Signatures of Differentially Expressed Genes for Small Molecules
Set type: small molecule perturbation
Association: gene-small molecule associations by differential expression of gene following small molecule perturbation
Measurement: gene expression by microarray

Increased expression (99):
- ECM2 (extracellular matrix protein 2)
- GLP1R (glucagon like peptide 1 receptor)
- NF1 (neurofibromin 1)
- KCNAB2 (potassium voltage-gated channel subfamily A regulatory beta subunit 2)
- HIPK3 (homeodomain interacting protein kinase 3)
- ZFAND5 (zinc finger AN1-type containing 5)
- EXO5 (exonuclease 5)
- COL1A2 (collagen type I alpha 2 chain)
- SV2B (synaptic vesicle glycoprotein 2B)
- ZSCAN18 (zinc finger and SCAN domain containing 18)
- ETV1 (ETS variant transcription factor 1)
- COQ7 (coenzyme Q7, hydroxylase)
- DSTYK (dual serine/threonine and tyrosine protein kinase)
- ARHGAP28 (Rho GTPase activating protein 28)
- COBLL1 (cordon-bleu WH2 repeat protein like 1)
- CD58 (CD58 molecule)
- CXCR4 (C-X-C motif chemokine receptor 4)
- NPC1 (NPC intracellular cholesterol transporter 1)
- HSD17B6 (hydroxysteroid 17-beta dehydrogenase 6)
- DCN (decorin)
- ZC3H7B (zinc finger CCCH-type containing 7B)
- CES3 (carboxylesterase 3)
- CLDN11 (claudin 11)
- PCYT1A (phosphate cytidylyltransferase 1A, choline)
- FUT6 (fucosyltransferase 6)
- TMEM231 (transmembrane protein 231)
- SGSM3 (small G protein signaling modulator 3)
- GIPR (gastric inhibitory polypeptide receptor)
- ADAM12 (ADAM metallopeptidase domain 12)
- SKP2 (S-phase kinase associated protein 2)
- FGFR1 (fibroblast growth factor receptor 1)
- CEBPA (CCAAT enhancer binding protein alpha)
- WFDC2 (WAP four-disulfide core domain 2)
- KCNMB4 (potassium calcium-activated channel subfamily M regulatory beta subunit 4)
- AAGAB (alpha and gamma adaptin binding protein)
- PTCRA (pre T cell antigen receptor alpha)
- EPHB2 (EPH receptor B2)
- ABHD2 (abhydrolase domain containing 2, acylglycerol lipase)
- GRK3 (G protein-coupled receptor kinase 3)
- ELOVL2 (ELOVL fatty acid elongase 2)
- NNT (nicotinamide nucleotide transhydrogenase)
- SOCS3 (suppressor of cytokine signaling 3)
- AGT (angiotensinogen)
- PTGDS (prostaglandin D2 synthase)
- TXK (TXK tyrosine kinase)
- SGCD (sarcoglycan delta)
- YIPF4 (Yip1 domain family member 4)
- AKAP8L (A-kinase anchoring protein 8 like)
- LIG3 (DNA ligase 3)
- ZNF268 (zinc finger protein 268)
- PHTF2 (putative homeodomain transcription factor 2)
- VPS41 (VPS41 subunit of HOPS complex)
- HOXC5 (homeobox C5)
- TAT (tyrosine aminotransferase)
- ING4 (inhibitor of growth family member 4)
- MAPK11 (mitogen-activated protein kinase 11)
- LST1 (leukocyte specific transcript 1)
- NAB2 (NGFI-A binding protein 2)
- HOXD1 (homeobox D1)
- POU5F1P3 (POU class 5 homeobox 1 pseudogene 3)
- PARVA (parvin alpha)
- CEP152 (centrosomal protein 152)
- EFNA5 (ephrin A5)
- STAT2 (signal transducer and activator of transcription 2)
- GNA15 (G protein subunit alpha 15)
- ARK2N (arkadia (RNF111) N-terminal like PKA signaling regulator 2N)
- RUNX1 (RUNX family transcription factor 1)
- EFR3B (EFR3 homolog B)
- COQ8B (coenzyme Q8B)
- APOA1 (apolipoprotein A1)
- ZFP30 (ZFP30 zinc finger protein)
- APAF1 (apoptotic peptidase activating factor 1)
- BMP8B (bone morphogenetic protein 8b)
- ATP2B4 (ATPase plasma membrane Ca2+ transporting 4)
- CLCN4 (Cl-/H+ antiporter 4)
- WSB1 (WD repeat and SOCS box containing 1)
- DYRK1A (dual specificity tyrosine phosphorylation regulated kinase 1A)
- CDC42 (cell division cycle 42)
- NOD1 (nucleotide binding oligomerization domain containing 1)
- KERA (keratocan)
- MFAP3L (microfibril associated protein 3 like)
- MMP9 (matrix metallopeptidase 9)
- ZCCHC4 (zinc finger CCHC-type containing 4)
- VIP (vasoactive intestinal peptide)
- IL12A (interleukin 12A)
- FKRP (fukutin related protein)
- CAMK1G (calcium/calmodulin dependent protein kinase IG)
- PAX2 (paired box 2)
- CORO2B (coronin 2B)
- NEB (nebulin)
- FAM182A (family with sequence similarity 182 member A)
- DNAI2 (dynein axonemal intermediate chain 2)
- TMED2 (transmembrane p24 trafficking protein 2)
- GAS7 (growth arrest specific 7)
- KCNS3 (potassium voltage-gated channel modifier subfamily S member 3)
- KITLG (KIT ligand)
- PKNOX1 (PBX/knotted 1 homeobox 1)
- NTM (neurotrimin)
- SOX5 (SRY-box transcription factor 5)

Decreased expression (97):
- ACSL5 (acyl-CoA synthetase long chain family member 5)
- ADAM23 (ADAM metallopeptidase domain 23)
- ALDH2 (aldehyde dehydrogenase 2 family member)
- ANXA10 (annexin A10)
- ARHGEF38 (Rho guanine nucleotide exchange factor 38)
- ASB6 (ankyrin repeat and SOCS box containing 6)
- BAP1 (BRCA1 associated deubiquitinase 1)
- C1R (complement C1r)
- C1RL (complement C1r subcomponent like)
- C3AR1 (complement C3a receptor 1)
- CAPN15 (calpain 15)
- CARTPT (CART prepropeptide)
- CBLIF (cobalamin binding intrinsic factor)
- CBX8 (chromobox 8)
- CCDC198 (coiled-coil domain containing 198)
- CCDC85C (coiled-coil domain containing 85C)
- CENPO (centromere protein O)
- CHRNB1 (cholinergic receptor nicotinic beta 1 subunit)
- CISH (cytokine inducible SH2 containing protein)
- CLCN6 (Cl-/H+ antiporter 6)
- CNNM4 (cyclin and CBS domain divalent metal cation transport mediator 4)
- COX6A2 (cytochrome c oxidase subunit 6A2)
- CYB5R2 (cytochrome b5 reductase 2)
- DAGLA (diacylglycerol lipase alpha)
- DNAJB5 (DnaJ heat shock protein family (Hsp40) member B5)
- DRC4 (dynein regulatory complex subunit 4)
- EPN1 (epsin 1)
- FBXW7 (F-box and WD repeat domain containing 7)
- FGF23 (fibroblast growth factor 23)
- FHIP2B (FHF complex subunit HOOK interacting protein 2B)
- FOXRED2 (FAD dependent oxidoreductase domain containing 2)
- FRS3 (fibroblast growth factor receptor substrate 3)
- GATA4 (GATA binding protein 4)
- GLS2 (glutaminase 2)
- GMPR (guanosine monophosphate reductase)
- GPC3 (glypican 3)
- GRAMD1C (GRAM domain containing 1C)
- GRB7 (growth factor receptor bound protein 7)
- GREB1L (GREB1 like retinoic acid receptor coactivator)
- HDAC11 (histone deacetylase 11)
- HOMER2 (homer scaffold protein 2)
- HPS6 (HPS6 biogenesis of lysosomal organelles complex 2 subunit 3)
- ITGB7 (integrin subunit beta 7)
- JUNB (JunB proto-oncogene, AP-1 transcription factor subunit)
- KIRREL1 (kirre like nephrin family adhesion molecule 1)
- KRT34 (keratin 34)
- LHPP (phospholysine phosphohistidine inorganic pyrophosphate phosphatase)
- LIME1 (Lck interacting transmembrane adaptor 1)
- LOC257152
- LPAR4 (lysophosphatidic acid receptor 4)
- LRP3 (LDL receptor related protein 3)
- LRRK1 (leucine rich repeat kinase 1)
- LY6D (lymphocyte antigen 6 family member D)
- MAP1S (microtubule associated protein 1S)
- MEIS1 (Meis homeobox 1)
- MRNIP (MRN complex interacting protein)
- MTSS2 (MTSS I-BAR domain containing 2)
- NACA2 (nascent polypeptide associated complex subunit alpha 2)
- NEUROD1 (neuronal differentiation 1)
- NOL12 (nucleolar protein 12)
- OBSCN (obscurin, cytoskeletal calmodulin and titin-interacting RhoGEF)
- OR2F1 (olfactory receptor family 2 subfamily F member 1)
- PACS1 (phosphofurin acidic cluster sorting protein 1)
- PCDH12 (protocadherin 12)
- PCDHA5 (protocadherin alpha 5)
- PDE8B (phosphodiesterase 8B)
- PKD1L1-AS1 (PKD1L1 antisense RNA 1)
- PKD2L2 (polycystin 2 like 2, transient receptor potential cation channel)
- PLAG1 (PLAG1 zinc finger)
- PLD2 (phospholipase D2)
- PRR7 (proline rich 7, synaptic)
- PRSS12 (serine protease 12)
- PTK6 (protein tyrosine kinase 6)
- PYCR3 (pyrroline-5-carboxylate reductase 3)
- QSER1 (glutamine and serine rich 1)
- RAPGEFL1 (Rap guanine nucleotide exchange factor like 1)
- RIBC2 (RIB43A domain with coiled-coils 2)
- RPGRIP1L (RPGRIP1 like)
- SCGB2A2 (secretoglobin family 2A member 2)
- SCUBE3 (signal peptide, CUB domain and EGF like domain containing 3)
- SNTG1 (syntrophin gamma 1)
- SPATA1 (spermatogenesis associated 1)
- SPTBN2 (spectrin beta, non-erythrocytic 2)
- STAG3 (STAG3 cohesin complex component)
- SULT1B1 (sulfotransferase family 1B member 1)
- TMEM212 (transmembrane protein 212)
- TMEM8B (transmembrane protein 8B)
- TRPV6 (transient receptor potential cation channel subfamily V member 6)
- TSC22D4 (TSC22 domain family member 4)
- TSKU (tsukushi, small leucine rich proteoglycan)
- TSNAXIP1 (translin associated factor X interacting protein 1)
- TUBA4B (tubulin alpha 4b)
- TUBG2 (tubulin gamma 2)
- UBQLN4 (ubiquilin 4)
- VEGFB (vascular endothelial growth factor B)
- VWA1 (von Willebrand factor A domain containing 1)
- WDR62 (WD repeat domain 62)
